Organism: Homo sapiens
Source: Harmonizome dataset Tahoe Therapeutics Tahoe 100M Perturbation Atlas
Set type: drug perturbation
Association: gene-drug perturbation associations by differential expression of gene following drug perturbation
Measurement: gene expression by RNA-seq

Increased expression (100):
- EZR (ezrin)
- SLC12A2 (solute carrier family 12 member 2)
- TXNRD1 (thioredoxin reductase 1)
- KRT8 (keratin 8)
- ANXA2 (annexin A2)
- NECTIN2 (nectin cell adhesion molecule 2)
- ACTN4 (actinin alpha 4)
- CD55 (CD55 molecule (Cromer blood group))
- SAMD12 (sterile alpha motif domain containing 12)
- NDRG1 (N-myc downstream regulated 1)
- FTH1 (ferritin heavy chain 1)
- CYP3A5 (cytochrome P450 family 3 subfamily A member 5)
- PLAUR (plasminogen activator, urokinase receptor)
- SLC2A1 (solute carrier family 2 member 1)
- CCSER1 (coiled-coil serine rich protein 1)
- ATXN1 (ataxin 1)
- ITPKC (inositol-trisphosphate 3-kinase C)
- PTK2 (protein tyrosine kinase 2)
- KLF3 (KLF transcription factor 3)
- FRY (FRY microtubule binding protein)
- KRT18 (keratin 18)
- JUP (junction plakoglobin)
- GCLC (glutamate-cysteine ligase catalytic subunit)
- STK24 (serine/threonine kinase 24)
- LAMB3 (laminin subunit beta 3)
- NIBAN2 (niban apoptosis regulator 2)
- NAALADL2 (N-acetylated alpha-linked acidic dipeptidase like 2)
- GPRC5A (G protein-coupled receptor class C group 5 member A)
- PATJ (PATJ crumbs cell polarity complex component)
- KRT19 (keratin 19)
- SNTB1 (syntrophin beta 1)
- ABHD2 (abhydrolase domain containing 2, acylglycerol lipase)
- ITGB4 (integrin subunit beta 4)
- ITGB1 (integrin subunit beta 1)
- PRELID2 (PRELI domain containing 2)
- TNFRSF10B (TNF receptor superfamily member 10b)
- TM4SF4 (transmembrane 4 L six family member 4)
- ANXA11 (annexin A11)
- MAML3 (mastermind like transcriptional coactivator 3)
- MSN (moesin)
- ST14 (ST14 transmembrane serine protease matriptase)
- ACTG1 (actin gamma 1)
- ATP1B1 (ATPase Na+/K+ transporting subunit beta 1)
- FAT1 (FAT atypical cadherin 1)
- YWHAZ (tyrosine 3-monooxygenase/tryptophan 5-monooxygenase activation protein zeta)
- ARHGAP32 (Rho GTPase activating protein 32)
- CTTNBP2NL (CTTNBP2 N-terminal like)
- C6orf132 (chromosome 6 open reading frame 132)
- KRT20 (keratin 20)
- AGAP1 (ArfGAP with GTPase domain, ankyrin repeat and PH domain 1)
- ITGA6 (integrin subunit alpha 6)
- MBD5 (methyl-CpG binding domain protein 5)
- TRPS1 (transcriptional repressor GATA binding 1)
- NAMPT (nicotinamide phosphoribosyltransferase)
- FBXO32 (F-box protein 32)
- NFKBIZ (NFKB inhibitor zeta)
- DSPP (dentin sialophosphoprotein)
- MYH9 (myosin heavy chain 9)
- GMDS (GDP-mannose 4,6-dehydratase)
- BCL2L1 (BCL2 like 1)
- FOS (Fos proto-oncogene, AP-1 transcription factor subunit)
- TIPARP (TCDD inducible poly(ADP-ribose) polymerase)
- RHPN2 (rhophilin Rho GTPase binding protein 2)
- PDE4D (phosphodiesterase 4D)
- ZBTB20 (zinc finger and BTB domain containing 20)
- RTN4 (reticulon 4)
- DIAPH2 (diaphanous related formin 2)
- NF1 (neurofibromin 1)
- USP54 (ubiquitin specific peptidase 54)
- PGK1 (phosphoglycerate kinase 1)
- AGRN (agrin)
- PLEC (plectin)
- LDHA (lactate dehydrogenase A)
- PCED1B (PC-esterase domain containing 1B)
- YPEL2 (yippee like 2)
- WASF2 (WASP family member 2)
- SDC4 (syndecan 4)
- TAS2R14 (taste 2 receptor member 14)
- MUC13 (mucin 13, cell surface associated)
- LPP (LIM domain containing preferred translocation partner in lipoma)
- FOSL1 (FOS like 1, AP-1 transcription factor subunit)
- SBF2 (SET binding factor 2)
- NBEAL1 (neurobeachin like 1)
- GAPDH (glyceraldehyde-3-phosphate dehydrogenase)
- ARHGEF28 (Rho guanine nucleotide exchange factor 28)
- SERPINA1 (serpin family A member 1)
- LPIN2 (lipin 2)
- FOXP1 (forkhead box P1)
- MCL1 (MCL1 apoptosis regulator, BCL2 family member)
- TRIO (trio Rho guanine nucleotide exchange factor)
- DNM2 (dynamin 2)
- PARP4 (poly(ADP-ribose) polymerase family member 4)
- RNF43 (ring finger protein 43)
- TNS4 (tensin 4)
- VASP (vasodilator stimulated phosphoprotein)
- RPS6 (ribosomal protein S6)
- MTMR10 (myotubularin related protein 10)
- CCNL1 (cyclin L1)
- SLC45A4 (solute carrier family 45 member 4)
- ANK3 (ankyrin 3)

Decreased expression (100):
- HSP90B1 (heat shock protein 90 beta family member 1)
- HSPA5 (heat shock protein family A (Hsp70) member 5)
- FTL (ferritin light chain)
- PDIA4 (protein disulfide isomerase family A member 4)
- UBC (ubiquitin C)
- RPS27A (ribosomal protein S27a)
- TMSB10 (thymosin beta 10)
- PTMA (prothymosin alpha)
- DNAJC3 (DnaJ heat shock protein family (Hsp40) member C3)
- RPLP1 (ribosomal protein lateral stalk subunit P1)
- TJP1 (tight junction protein 1)
- PDIA3 (protein disulfide isomerase family A member 3)
- INTS6 (integrator complex subunit 6)
- CALR (calreticulin)
- TNFRSF21 (TNF receptor superfamily member 21)
- CANX (calnexin)
- RPL23 (ribosomal protein L23)
- NFAT5 (nuclear factor of activated T cells 5)
- SLC7A1 (solute carrier family 7 member 1)
- RPS25 (ribosomal protein S25)
- IARS1 (isoleucyl-tRNA synthetase 1)
- RPLP2 (ribosomal protein lateral stalk subunit P2)
- NPM1 (nucleophosmin 1)
- HIVEP2 (HIVEP zinc finger 2)
- MYH14 (myosin heavy chain 14)
- ADARB1 (adenosine deaminase RNA specific B1)
- RPS24 (ribosomal protein S24)
- SPAG9 (sperm associated antigen 9)
- SMAD3 (SMAD family member 3)
- B4GALT5 (beta-1,4-galactosyltransferase 5)
- TAF15 (TATA-box binding protein associated factor 15)
- CTNNA1 (catenin alpha 1)
- ZSWIM6 (zinc finger SWIM-type containing 6)
- HSPH1 (heat shock protein family H (Hsp110) member 1)
- PCBP2 (poly(rC) binding protein 2)
- NTN4 (netrin 4)
- RTN3 (reticulon 3)
- ZNF207 (zinc finger protein 207)
- HERPUD1 (homocysteine inducible ER protein with ubiquitin like domain 1)
- KDM3A (lysine demethylase 3A)
- P4HB (prolyl 4-hydroxylase subunit beta)
- RPS19 (ribosomal protein S19)
- SEC31A (SEC31 homolog A, COPII component)
- GOLGA4 (golgin A4)
- STAU1 (staufen double-stranded RNA binding protein 1)
- VMP1 (vacuole membrane protein 1)
- RPS5 (ribosomal protein S5)
- HIVEP1 (HIVEP zinc finger 1)
- HYOU1 (hypoxia up-regulated 1)
- SLC9D1 (solute carrier family 9 member D1)
- GFPT1 (glutamine--fructose-6-phosphate transaminase 1)
- GAREM1 (GRB2 associated regulator of MAPK1 subtype 1)
- ASNS (asparagine synthetase (glutamine-hydrolyzing))
- OGA (O-GlcNAcase)
- RPL19 (ribosomal protein L19)
- PDIA6 (protein disulfide isomerase family A member 6)
- MAGT1 (magnesium transporter 1)
- PDIA5 (protein disulfide isomerase family A member 5)
- EIF1 (eukaryotic translation initiation factor 1)
- RPS17 (ribosomal protein S17)
- RPL5 (ribosomal protein L5)
- RPL35A (ribosomal protein L35a)
- RPL31 (ribosomal protein L31)
- SSR1 (signal sequence receptor subunit 1)
- PGCKA1 (PDCD10 and GCKIII kinases associated 1)
- ARIH1 (ariadne RBR E3 ubiquitin protein ligase 1)
- TMEM65 (transmembrane protein 65)
- HDLBP (high density lipoprotein binding protein)
- ERN1 (endoplasmic reticulum to nucleus signaling 1)
- UBE2B (ubiquitin conjugating enzyme E2 B)
- GARS1 (glycyl-tRNA synthetase 1)
- SEC24D (SEC24 homolog D, COPII component)
- TAF1D (TATA-box binding protein associated factor, RNA polymerase I subunit D)
- NUP98 (nucleoporin 98 and 96 precursor)
- UBA2 (ubiquitin like modifier activating enzyme 2)
- RPL34 (ribosomal protein L34)
- TRAM1 (translocation associated membrane protein 1)
- XPOT (exportin for tRNA)
- RPS23 (ribosomal protein S23)
- RPS3 (ribosomal protein S3)
- USP53 (ubiquitin specific peptidase 53)
- HNRNPUL2 (heterogeneous nuclear ribonucleoprotein U like 2)
- RNF24 (ring finger protein 24)
- COPB2 (coat protein complex I subunit beta 2)
- RPL9 (ribosomal protein L9)
- RAB7A (RAB7A, member RAS oncogene family)
- LARP1B (La ribonucleoprotein 1B)
- LURAP1L (leucine rich adaptor protein 1 like)
- PTGES3 (prostaglandin E synthase 3)
- SEL1L (SEL1L adaptor subunit of SYVN1 ubiquitin ligase)
- P4HA1 (prolyl 4-hydroxylase subunit alpha 1)
- SETX (senataxin)
- PNRC1 (proline rich nuclear receptor coactivator 1)
- RAB3IP (RAB3A interacting protein)
- RYBP (RING1 and YY1 binding protein)
- DNAJC5 (DnaJ heat shock protein family (Hsp40) member C5)
- DNAJB9 (DnaJ heat shock protein family (Hsp40) member B9)
- RPS11 (ribosomal protein S11)
- RACK1 (receptor for activated C kinase 1)
- ZMYM2 (zinc finger MYM-type containing 2)

Gene set: Dimethyl fumarate_HT-29
Dimethyl fumarate perturbation in HT-29 cell line (Tahoe Therapeutics)
